# Npm1C Presence Autologous Mice GSE124538 1

Organism: Homo sapiens
Source: Enrichr library RNAseq Automatic GEO Signatures Human
Set type: genes differentially expressed between conditions of a GEO RNA-seq study

Up-regulated or higher (250):
H2BC4, KIF4A, IFT57, DENND10, SASS6, MTSS1, NPL, SPIN4, NUP62CL, CREG1, PGAM1P10, MYB, TICRR, ZNF423, NID1, TLR4, UNC13B, RHOBTB3, CLCN4, ATPSCKMT, CIP2A, MITF, CNRIP1, HDGF, KCNQ5,
SMC2, KIF15, GNAI1, DLGAP5, IVNS1ABP, SPTBN1, ZSWIM9, KIF11, GSE1, CSE1L, FBXL5, HMGB2, ZFP1, DNMT3B, SPIN1, FOXO1, STRADB, GLRX, CDK6, AIF1, NCAPG, STK39, DPYD, RBMS1P1, CBX5,
LRRN1, ESCO2, RCC2, LCA5, LYZ, INTS2, PIP5K1B, SRPK1, HMMR, RDX, CLGN, PEG10, BACH1, HEMGN, TOPBP1, KIT, YBX3, CA1, SNRK, FOXM1, CENPE, SERPINA1, THRA, POLE2, PKLR,
GAS7, SMIM10, SKA3, DEPDC1, LGR4, KIF14, NUCLEOLIN, CKAP2L, BRIP1, TUBA1B, DPY19L2, NHSL2, CENPU, MAPK3, CLEC6A, WDHD1, RUMY2, CKAP5, TFDP1, HMGN5, CCNB2, BRCA1, VCAN, TOP2A, ATAD2,
RRM2, PTGER2, TRAK2, EXO1, MAP7, RNF152, PPP1R9A, GIMAP4, GYPA, KIF23, MNDA, IGF2BP3, APLP2, PRKAR2B, FGR, SIGMAR1, PRKDC, MKI67, LYST, CCDC34, DOK3, QTMAN, DTL, HMGA2, KIF18A,
RP11-50E11.2, CAMK2D, ABCG2, DDX60L, FAM89A, SYNE1, PLK4, TRAC, CLSPN, MARCKS, PLSCR4, ILRUN, KIF20A, ERCC6L, H4C8, H1-5, MEST, HNRNPUL2-BSCL2, H3C2, LEPR, KNTC1, ERI2, NFIA, KCNRG, DNMT1,
HACD3, ELOVL6, CIDEB, FREM1, DNA2, RP11-717K11.2, USP1, ARHGAP11A, GAS2L3, MNS1, BUB1, HBB, PLBD1, KIF13A, XK, CD24, ACSM3, SLFN12, PTTG1, MCM4, PAX5, ZC3H12C, MCTP2, TPX2, CEP170P1,
F5, DEK, SMARCA4, MPP1, RUMY4, SLC37A4, ALDH3A2, TAF3, SMC4, H2BC12, WEE1, DEPDC1B, SYNE2, SLC41A1, EZH2, PTPN13, CWC22, GCSHP5, DCLRE1B, SPEF2, H2AC16, CDCA7, MUC1, CDKN3, CEP295,
PACS1, RALBP1, H2AC13, FCGR2A, SLFN13, PAX9, PTPN12, HAT1, MSH2, TMEM71, RMI2, BUB1B, LEF1, HJURP, NPAP1P6, SLC16A9, RRM1, TACC3, CENPF, FAM107B, CIT, TLCD4, MYC, KNL1, H2BC9,
CDCA7L, STX16-NPEPL1, DIAPH3, MYH10, SPTA1, UGT3A2, ASPM, AGPS, NASP, H1-2, TNIK, PROM1, KHSRP, HMGB1P5, MCM10, CHD7, NCAPH, HTR1F, PBK, CD34, CDC42BPA, ABLIM1, NUF2, EHD3, AC004381.8

Down-regulated or lower (250):
ABHD15, ABHD6, ACAD11, ADAM19, ADGRG5, ADPRH, AHNAK2, ALOX5AP, AMIGO2, AP000769.1, AP1M1, AR, ARHGAP18, ARHGAP27, ARL4C, B2M, B4GALT1, BCL11A, BTG2, BTLA, C12orf75, CA8, CARD11, CBX6, CCDC146,
CCDC186, CCDC50, CCR2, CCR5, CD2AP, CD300A, CD4, CDH23, CDHR5, CDKN1A, CDYL, CIB2, CLCN5, CLEC4C, CLN8, CMKLR1, COBLL1, COL24A1, CORO1C, CPED1, CSF2RB, CTSB, CTSC, CUX2, CXCR3,
CYB561A3, CYTH4, CYYR1, DAB2, DCANP1, DNASE1L3, DPP4, DTX4, DUSP5, EGLN3, ENAM, ENPP2, EPHA2, EPHB1, ERN1, EXT1, FAM43A, FCER1G, FCHSD2, FHIP1A, FLNB, FMN1, FMNL3, FZD3, GGA2,
GPR183, GPR55, GPX1, GRB14, GUCY2D, GZMB, HERPUD1, HIGD1A, HS3ST3B1, IDH3A, IFI44, IFI44L, IFNLR1, IGFLR1, IL10RA, IL18R1, IL3RA, INPP4A, IRF2BP2, IRF7, IRF8, ITM2C, JCHAIN, KCNA5, KCNK10,
KCNK17, KCTD5, KLF6, KRT5, LAMP5, LGMN, LHFPL2, LILRA4, LILRB4, LTB, LY9, MAP1A, MAPKAPK2, MCC, MCOLN2, MDFIC, MGAT1, MIDEAS, MMP23B, MOGAT1, MPEG1, MRPL51P2, MS4A6A, MTCL2, MYCL,
MYL12A, MYO1E, NFKBIZ, NGLY1, NIPA1, NLRP7, NME8, NOTCH2NLA, NPC1, NPC2, NRP1, OGT, OPN3, P2RY14, P3H2, PACSIN1, PAFAH2, PAPLN, PCDHGC3, PCMTD1, PDIA4, PDZRN3, PEA15, PFKFB2, PHEX,
PIK3CD, PLAAT3, PLAC8, PLD4, PLEK, PLXNA4, POLB, PPM1K, PPP1R16B, PPP2CB, PRKCA, PTPN2, PTPRE, PTPRO, PTPRS, RABGAP1L, RAP1GDS1, RASA4, RGS7, RHEX, RNASE6, RNASET2, RNF149, RP11-330H6.5, RP11-343H5.4,
RP11-726G1.1, RP2, RUBCN, RUNX2, SAMD12, SCARA5, SCN9A, SCRN1, SDHAF3, SEC11C, SEC61A2, SEC61B, SEL1L3, SELENOS, SERPINF1, SETBP1, SFMBT2, SH2B3, SH3D19, SIDT1, SIGLEC6, SIRAL2, SLA2, SLAMF7, SLC12A3,
SLC15A4, SLC20A1, SLC35F3, SLC41A2, SLC4A10, SLC7A11, SLC7A6, SLC9C2, SMPD3, SNX9, SPIB, ST14, ST3GAL2, STAMBPL1, STAT2, SULF2, SUSD1, SYCP2L, TATDN3, TBC1D4, TBC1D9B, TBX19, TCF4, TDRD1, TGFBI,
THBD, TIFAB, TLR7, TMEM268, TNFRSF21, TNN, TP63, TPM2, TRAF4, TRIM8, TSPAN10, TSPAN13, TTC39C, TTYH2, TXN, UGCG, ULK1, VASH1, VEGFB, WNT10A, YPEL5, ZFAT, ZNF175, ZNF589, ZNRF2

Study: GSE124538
